Organism: Homo sapiens
Source: Harmonizome dataset Tahoe Therapeutics Tahoe 100M Perturbation Atlas
Set type: drug perturbation
Association: gene-drug perturbation associations by differential expression of gene following drug perturbation
Measurement: gene expression by RNA-seq

Increased expression (100):
- MYH9 (myosin heavy chain 9)
- HSP90AB1 (heat shock protein 90 alpha family class B member 1)
- HNRNPA2B1 (heterogeneous nuclear ribonucleoprotein A2/B1)
- CANX (calnexin)
- ITGB1 (integrin subunit beta 1)
- AHNAK (AHNAK nucleoprotein)
- YWHAZ (tyrosine 3-monooxygenase/tryptophan 5-monooxygenase activation protein zeta)
- DSCAM (DS cell adhesion molecule)
- DST (dystonin)
- BASP1 (brain abundant membrane attached signal protein 1)
- PKM (pyruvate kinase M1/2)
- HNRNPH1 (heterogeneous nuclear ribonucleoprotein H1)
- CEP250 (centrosomal protein 250)
- LDHA (lactate dehydrogenase A)
- CUL4B (cullin 4B)
- MSN (moesin)
- NUP58 (nucleoporin 58)
- BIRC3 (baculoviral IAP repeat containing 3)
- RBM39 (RNA binding motif protein 39)
- CAPRIN2 (caprin family member 2)
- EIF1 (eukaryotic translation initiation factor 1)
- PTMA (prothymosin alpha)
- VIM (vimentin)
- FNDC3B (fibronectin type III domain containing 3B)
- SPTAN1 (spectrin alpha, non-erythrocytic 1)
- GOLGA4 (golgin A4)
- NKTR (natural killer cell triggering receptor)
- PALM2AKAP2 (PALM2 and AKAP2 fusion)
- NUCKS1 (nuclear casein kinase and cyclin dependent kinase substrate 1)
- NUMA1 (nuclear mitotic apparatus protein 1)
- AP2B1 (adaptor related protein complex 2 subunit beta 1)
- ANXA1 (annexin A1)
- PGK1 (phosphoglycerate kinase 1)
- PLOD2 (procollagen-lysine,2-oxoglutarate 5-dioxygenase 2)
- HNRNPU (heterogeneous nuclear ribonucleoprotein U)
- YBX3 (Y-box binding protein 3)
- RAD23B (RAD23 nucleotide excision repair protein B)
- HILPDA (hypoxia inducible lipid droplet associated)
- UBR4 (ubiquitin protein ligase E3 component n-recognin 4)
- PHF3 (PHD finger protein 3)
- ITGA2 (integrin subunit alpha 2)
- CPNE1 (copine 1)
- HMGB2 (high mobility group box 2)
- SPTBN1 (spectrin beta, non-erythrocytic 1)
- PHF20 (PHD finger protein 20)
- HSP90B1 (heat shock protein 90 beta family member 1)
- RBPJ (recombination signal binding protein for immunoglobulin kappa J region)
- NAMPT (nicotinamide phosphoribosyltransferase)
- STAT3 (signal transducer and activator of transcription 3)
- ATP13A3 (ATPase 13A3)
- B2M (beta-2-microglobulin)
- OGA (O-GlcNAcase)
- P4HA1 (prolyl 4-hydroxylase subunit alpha 1)
- PYGL (glycogen phosphorylase L)
- CALR (calreticulin)
- ANLN (anillin, actin binding protein)
- DYNC1H1 (dynein cytoplasmic 1 heavy chain 1)
- SRRM2 (serine/arginine repetitive matrix 2)
- LOC112694756 (uncharaterized LOC112694756)
- XPO1 (exportin 1)
- ERRFI1 (ERBB receptor feedback inhibitor 1)
- MARCHF6 (membrane associated ring-CH-type finger 6)
- PPP1R15A (protein phosphatase 1 regulatory subunit 15A)
- NONO (non-POU domain containing octamer binding)
- NPM1 (nucleophosmin 1)
- PPP6R3 (protein phosphatase 6 regulatory subunit 3)
- IGFBP3 (insulin like growth factor binding protein 3)
- YAP1 (Yes1 associated transcriptional regulator)
- ITSN2 (intersectin 2)
- PRPF40A (pre-mRNA processing factor 40A)
- ANKHD1 (ankyrin repeat and KH domain containing 1)
- MDM2 (MDM2 proto-oncogene)
- IGF2BP2 (insulin like growth factor 2 mRNA binding protein 2)
- ARRDC3 (arrestin domain containing 3)
- TNIP1 (TNFAIP3 interacting protein 1)
- ANKRD36 (ankyrin repeat domain 36)
- MACF1 (microtubule actin crosslinking factor 1)
- FMNL2 (formin like 2)
- SMYD3 (SET and MYND domain containing 3)
- HSPA8 (heat shock protein family A (Hsp70) member 8)
- SET (SET nuclear proto-oncogene)
- SF3B1 (splicing factor 3b subunit 1)
- TBC1D8 (TBC1 domain family member 8)
- EEF2 (eukaryotic translation elongation factor 2)
- SYNE2 (spectrin repeat containing nuclear envelope protein 2)
- NCOR1 (nuclear receptor corepressor 1)
- ERC1 (ELKS/RAB6-interacting/CAST family member 1)
- RPL3 (ribosomal protein L3)
- SRSF11 (serine and arginine rich splicing factor 11)
- NDRG1 (N-myc downstream regulated 1)
- PABPC1 (poly(A) binding protein cytoplasmic 1)
- HIVEP2 (HIVEP zinc finger 2)
- CEP295 (centrosomal protein 295)
- PJA2 (praja ring finger ubiquitin ligase 2)
- ENO1 (enolase 1)
- RAD21 (RAD21 cohesin complex component)
- NAP1L1 (nucleosome assembly protein 1 like 1)
- SLC2A3 (solute carrier family 2 member 3)
- ATXN1 (ataxin 1)
- PITPNC1 (phosphatidylinositol transfer protein cytoplasmic 1)

Decreased expression (100):
- GAPDH (glyceraldehyde-3-phosphate dehydrogenase)
- RAB7A (RAB7A, member RAS oncogene family)
- ZC3HAV1 (zinc finger CCCH-type containing, antiviral 1)
- IMMP2L (inner mitochondrial membrane peptidase subunit 2)
- NLK (nemo like kinase)
- RIN2 (Ras and Rab interactor 2)
- OSMR (oncostatin M receptor)
- MORF4L1 (mortality factor 4 like 1)
- NALCN (sodium leak channel, non-selective)
- CCDC14 (coiled-coil domain containing 14)
- NCEH1 (neutral cholesterol ester hydrolase 1)
- ZSWIM6 (zinc finger SWIM-type containing 6)
- BSG (basigin (Ok blood group))
- CCDC91 (coiled-coil domain containing 91)
- THSD4 (thrombospondin type 1 domain containing 4)
- TAOK3 (TAO kinase 3)
- POTEF (POTE ankyrin domain family member F)
- NAV2 (neuron navigator 2)
- TANC2 (tetratricopeptide repeat, ankyrin repeat and coiled-coil containing 2)
- EFL1 (elongation factor like GTPase 1)
- HJURP (Holliday junction recognition protein)
- BPTF (bromodomain PHD finger transcription factor)
- RIGI (RNA sensor RIG-I)
- FTH1 (ferritin heavy chain 1)
- BRAF (B-Raf proto-oncogene, serine/threonine kinase)
- ARIH1 (ariadne RBR E3 ubiquitin protein ligase 1)
- MAPKAP1 (MAPK associated protein 1)
- PCNX4 (pecanex 4)
- PMAIP1 (phorbol-12-myristate-13-acetate-induced protein 1)
- RPS25 (ribosomal protein S25)
- LAMA5 (laminin subunit alpha 5)
- CDH4 (cadherin 4)
- PAFAH1B1 (platelet activating factor acetylhydrolase 1b regulatory subunit 1)
- ARID2 (AT-rich interaction domain 2)
- SPG11 (SPG11 vesicle trafficking associated, spatacsin)
- CHSY1 (chondroitin sulfate synthase 1)
- PHLDA1 (pleckstrin homology like domain family A member 1)
- ATF6 (activating transcription factor 6)
- HBS1L (HBS1 like translational GTPase)
- PRH1 (proline rich protein HaeIII subfamily 1)
- ZC3H12C (zinc finger CCCH-type containing 12C)
- DNER (delta/notch like EGF repeat containing)
- SMAD3 (SMAD family member 3)
- DDX17 (DEAD-box helicase 17)
- OASL (2'-5'-oligoadenylate synthetase like)
- SS18 (SS18 subunit of BAF chromatin remodeling complex)
- CAPN7 (calpain 7)
- FBXL7 (F-box and leucine rich repeat protein 7)
- MYO5A (myosin VA)
- AGAP1 (ArfGAP with GTPase domain, ankyrin repeat and PH domain 1)
- PIAS1 (protein inhibitor of activated STAT 1)
- MICU1 (mitochondrial calcium uptake 1)
- FNDC3A (fibronectin type III domain containing 3A)
- ATXN3 (ataxin 3)
- SPAG9 (sperm associated antigen 9)
- SCFD1 (sec1 family domain containing 1)
- SVIL (supervillin)
- DOCK4 (dedicator of cytokinesis 4)
- PDE8A (phosphodiesterase 8A)
- KIAA1328 (KIAA1328)
- ETV6 (ETS variant transcription factor 6)
- SNED1 (sushi, nidogen and EGF like domains 1)
- MTMR3 (myotubularin related protein 3)
- PTBP2 (polypyrimidine tract binding protein 2)
- PPP1R10 (protein phosphatase 1 regulatory subunit 10)
- SMAD2 (SMAD family member 2)
- RPLP1 (ribosomal protein lateral stalk subunit P1)
- SIK2 (salt inducible kinase 2)
- SAP30BP (SAP30 binding protein)
- STARD13 (StAR related lipid transfer domain containing 13)
- NPLOC4 (NPL4 homolog, ubiquitin recognition factor)
- TMSB10 (thymosin beta 10)
- IL31RA (interleukin 31 receptor A)
- ARMH4 (armadillo like helical domain containing 4)
- ZNF609 (zinc finger protein 609)
- PPP4R3B (protein phosphatase 4 regulatory subunit 3B)
- PSD3 (pleckstrin and Sec7 domain containing 3)
- HMGA1 (high mobility group AT-hook 1)
- RICTOR (RPTOR independent companion of MTOR complex 2)
- UBE2G1 (ubiquitin conjugating enzyme E2 G1)
- MECP2 (methyl-CpG binding protein 2)
- ERCC6L2 (ERCC excision repair 6 like 2)
- RFC3 (replication factor C subunit 3)
- SLC39A11 (solute carrier family 39 member 11)
- MCC (MCC regulator of Wnt signaling pathway)
- NHLRC2 (NHL repeat containing 2)
- EFCAB14 (EF-hand calcium binding domain 14)
- BRIP1 (BRCA1 interacting DNA helicase 1)
- RBM27 (RNA binding motif protein 27)
- ZBTB20 (zinc finger and BTB domain containing 20)
- PEX14 (peroxisomal biogenesis factor 14)
- WWTR1 (WW domain containing transcription regulator 1)
- STAT5B (signal transducer and activator of transcription 5B)
- CKAP2 (cytoskeleton associated protein 2)
- RREB1 (ras responsive element binding protein 1)
- SIPA1L3 (signal induced proliferation associated 1 like 3)
- GNB1 (G protein subunit beta 1)
- ADIPOR2 (adiponectin receptor 2)
- STXBP1 (syntaxin binding protein 1)
- SDCCAG8 (SHH signaling and ciliogenesis regulator SDCCAG8)

Gene set: Uridine_SW 1271
Uridine perturbation in SW 1271 cell line (Tahoe Therapeutics)
